9hr acetazolamide
Rattus norvegicus, Enrichr library TG GATES 2020

Set type: genes differentially expressed in rat or human cells and tissues after a compound
Resource: https://toxico.nibiohn.go.jp/english/

Genes (317):
Ppm1l, Cklf, Tgm1, Ptprf, Knstrn, Got1, Hdhd3, Dnajc12, Cpb1, Adra2b, Cdc73, Lpl, Slc25a23, Lims2, Mest, Trim47, Fkbp4, Slc1a4, Slc13a4, Foxo1, Prss23, Rgs3, Flad1, Acsbg1, Mfhas1,
Shisa3, Stat3, Epha3, LOC102546992, Scly, Tamm41, Smagp, Tent5a, Rab33b, Aebp2, Galnt1, Tomt, Ccar1, Il1rn, Ephx2, Vapb, Anks4b, Stxbp6, Cxcl12, Por, Fkbp5, Fam3c, Fam20c, Pclaf, Adipor2,
Tcf7l2, Rreb1, Dusp1, Ppp4r1, Itga6, Fzd4, Rap2c, Coro1c, Atp8a1, Pfdn1, Gpam, Tubb2a, Snx11, Tmem263, Paqr7, Alkbh2, Tubb5, Mrpl19, Cgn, Krt79, St3gal6, Pkp4, Rapgef4, Ccdc28b, Slc34a2,
Pkp2, Atxn7l1, Irak3, LOC100910558, Psat1, Gnrh1, Rtn4rl1, Strbp, Crebrf, Il11ra1, Arhgap6, Cobl, Arhgap24, Wwc3, Jpt1, Tbc1d31, Fam167b, R3hdm2, Ttc32, Junb, Noct, Zfp385b, Bambi, Thnsl1, Fads2,
Tom1l2, Mrpl49, Tmem86a, Idh2, Atp23, Tsc22d1, Psmb9, Lix1l, Lactb, Tob2, Pla2g12a, Rab11a, Get1, Pdcl3, Dipk1a, Fmo2, Ntng1, Slc6a9, Mipol1, Ikbip, Lrp5, Tbl1xr1, Kank2, Stx2, Pin1,
Smap2, Gabpb1, Ttc3, Nt5e, Palmd, Nampt, Sdc1, Pdp2, Tmem38b, Cryl1, Shb, Fmo3, Shank2, Sema6a, Gpd2, Plekhh1, Aldh5a1, Prxl2c, Steap3, Sybu, Pop7, Inhbe, Phgdh, Hrk, Rdx,
Xbp1, Srsf9, Aqp8, Tkt, Oxsm, Ddn, Crb3, Tsku, Tmcc3, Cald1, Stk4, Nrbp2, Usf2, Otub2, Prpsap1, Ccnd1, Edem1, Slc41a3, LOC100909928, Fez1, Cfdp1, Rpl39l1, Afg2a, Sgf29, Ift27,
Arrdc3, Gna12, Acer2, Keap1, Insig2, Itgae, Sigmar1, Gstp3, Sds, C5h1orf174, Iftap, Pfkfb1, RT1-Da, Pklr, Rasgef1b, Sco1, Kcnk5, Optn, Islr, Rgs16, Khk, Arpp19, Ociad2, Tnfaip8l1, Zfp697,
Fer1l5, Nudt4, Plin2, Cep95, Khdrbs3, Ptpa, St3gal1, Nmi, Lnx2, Pcp4l1, Adh4, Jam2, LOC102554026, Ccna2, Prkci, Nnmt, Plk2, Slc16a10, Ak4, Smco4, Hook3, AMD2, Eif4ebp3, Mettl18, Thoc5,
Zfp180, Cyp17a1, Hmgcr, Lasp1, PRSS43, Slc26a8, P2ry1, Klf9, Hycc2, Cflar, Traf3, Pacsin3, Dtnbp1, Tuba4a, Gatm, Akap5, Xiap, Fads1, Cdc42ep3, Cenpw, Elovl6, Atf5, Foxa3, Clic4, Pcgf2,
Asns, Rapgef5, Cdk14, Tubb4b, Psph, Sh3gl3, Spice1, Cks2, Spg21, Oaf, Rcbtb2, C5l1, Ivns1abp, Mybl1, C1ql1, Tlr7, Olfml3, Fasn, Me1, Mki67, Ptpn21, Spon2, Plekhb1, Dnaaf9, Eid1,
Gldc, Gclc, Tp53rka, Wwc2, Tp53inp1, Mrps33, Spring1, Nfx1, Azin1, E2f2, Slc25a25, Pold3, Hdgf, Rabep2, Stard13, Hyls1, Ifit2, Eva1a, Fabp7, Fan1, Fabp4, Cyfip2, Rabl3, Cdca3, Rhbdf1,
Sod3, RT1-Ba, Chd7, Gpr146, Fgf1, Spink1, RT1-Db1, Bckdha, Phlda3, Cars1, Cldn10, Rnaseh2c, Styxl1, TMEM170, Dcun1d2, Rasgrp2, Tkfc
